# DAPK1 knockdown 96h HT29

Organism: Homo sapiens
Source: Enrichr library L1000 Kinase and GPCR Perturbations
Set type: genes differentially expressed after knockdown, knockout, mutation or overexpression of the named gene
Resource: https://clue.io/

Up-regulated or higher (300):
A2M, ABCB1, ABCC9, ABHD6, ADARB2, ADGRF1, AGTR2, ALDH3A2, ALG5, ALK, ALOXE3, ALPL, ANP32CP, AP5Z1, ARHGAP24, ARPC5L, ASIC1, ATIC, ATP6V0A4, BBS9, BMP10, BRS3, C1orf105, C1QL1, CACNA1F,
CACTIN, CCDC7, CCR8, CDH7, CDK7, CDYL, CEACAM6, CELF3, CEP131, CEP290, CEP41, CFAP74, CFHR5, CGGBP1, CIRSR, CLDN9, CNPPD1, CORO1B, CPM, CPSF6, CPVL, CRLF2, CRYBB3, CSNK1D, CSTF2,
CTNNA3, CTSC, CYP11B2, CYP4F12, DCAF15, DDIT4, DDR2, DLEU1, DLG2, DLGAP2, DNAJC4, DNM2, DOK3, DOP1B, DVL2, EBLN2, EFHD1, EGF, EHMT1, EIF4EBP1, ELL, EMX1, EPHX1, EPS15L1, FAM13C,
FAM149B1, FAM204A, FARS2, FARSA, FDFT1, FGF12, FNDC8, FOXO3, FXYD7, G3BP1, GABRB2, GATA3, GDAP2, GDE1, GDF11, GFER, GFRA2, GK, GLB1, GLP2R, GML, GNAT1, GNB1L, GNL2, GNPDA1,
GPR162, GPR3, GRIN2C, GSTT4, GTF2E2, H2AC4, H4C6, HDLBP, HERC3, HHEX, HIC1, HIPK2, HLA-DOB, HS3ST3B1, HTR7, HUS1, IBA57, IFI35, IFNA21, IL9R, ING2, ITGAX, ITPKA, JUN, KCNC3,
KCNK10, KCTD17, KDM7A, KIF25-AS1, KIF26B, KIF2A, KIF5A, KLHL28, KLK13, KRT19P2, KRT31, KRT33B, KRT38, LARP1, LARS2, LETM1, LIMA1, LIN37, LINC00574, LINC00597, LOC100506571, LOC157627, LPIN1, LRPAP1, MAB21L1,
MAL, MAN2B2, MAPK8IP1, MARS1, MED9, MEF2D, MFF, MFN1, MMP9, MR1, MRPL2, MRPL52, MRPS14, MSI1, MTHFD2, MUC8, MUSK, MYCL, NCOA3, NELFA, NENF, NOL10, NOS3, NPC1, NRF1,
NSD3, NXPH4, NYX, OPCML, OR12D3, OR2H1, OR7A5, PAPPA, PARG, PARP8, PARVB, PBRM1, PCDHGA1, PDCD2, PDCD4, PDE7B, PEAK1, PELO, PHACTR1, PHOX2B, POLR2B, POU2F1, PPDPF, PPIA, PPRC1,
PRKAA2, PRKG2, PSG11, PSMF1, PTPRT, PURG, RAB1B, RABL6, RACK1, RALA, RAP1GAP, RBM28, REG1B, REPIN1, RETREG3, RNF126, RNF138, RNPS1, RPAIN, RPL13P5, RPL18, RPL39, RPS12, RPS4X, RREB1,
S100A11, SCYL3, SDK2, SEC23IP, SEMA6B, SEPTIN2, SIGLEC8, SIK2, SIM2, SLC22A17, SLC25A10, SLC26A2, SLC2A8, SLC30A1, SLC6A9, SMARCA1, SMG6, SMYD3, SPACA1, SPAG11A, SRP54, SSR2, STAG2, STXBP5L, SYNDIG1,
TACR1, TAF9B, TAOK3, TBX2, TET3, THAP9, THUMPD1, TMEM161A, TMEM184C, TMEM33, TNIP1, TNR, TRAPPC3, TRPC7, TRPV5, TSC22D3, TSEN2, TTC21B, TUBB6, TUBBP5, TXNRD2, UBAP2L, UFSP2, UGDH, URB1,
UTP3, VCX2, VPS35L, VPS37C, VPS39, VPS53, VSTM4, WDR1, WIZ, XAB2, XPNPEP2, XPOT, YIPF4, YLPM1, ZCCHC4, ZCWPW1, ZIM2, ZKSCAN5, ZMYM1, ZNF175, ZNF205-AS1, ZNF324B, ZNF350, ZNF446, ZNF783

Down-regulated or lower (300):
PTH2R, HAO1, CCDC87, TES, AKAP4, ELAVL2, PRORP, IFIT2, EFCC1, RABEP2, DCK, MAPKAPK2, TRIB2, HMG20B, CMPK1, SLC10A3, CSRP1, RMDN3, APPBP2, RPS18, TGM2, LUC7L2, RNF123, TLK2, PYGO1,
CST5, HOXB5, ZNF185, MRPL13, PXN, C1orf116, WSB2, RNFT1, MAP3K7, TSR2, CHML, PSMD5, OGFRL1, DEPDC1, EPB41L4A, FXN, VSIG10, BEST2, IRAK1, SRRM1, LINS1, ZC3H7A, IFRD2, PHTF1, POFUT2,
EPS15, MAPKAPK5, ITSN1, TPT1, SLC25A22, SEC31B, E2F1, NGRN, ASPA, IRS4, EPHA1, MAP3K5, DNAJB12, NFATC2IP, DRG1, BLOC1S1, EIF4G2, FAM76A, RPL9, MCF2L2, CD4, ZC3HAV1, OVOL2, GOSR2, RPL23A,
AGER, GAPDH, MAGEC2, GAN, SIRT5, ETV7, TARDBP, DNAJA1, ASPHD1, PPY2P, LSM3, SNTG2, CDK9, TALDO1, SCNN1A, EWSR1, PGAM2, PPP6R2, CYP39A1, PDLIM5, FANCA, SETD4, PLA2G12A, RAB5IF, TCF3,
CYP2R1, MROH9, ZNF257, GPR37, RGL2, SKP1, ARHGAP26, IPPK, KLHL22, MOS, LIN7B, PSMA1, NRAS, RPL24, PITX3, THOC6, AGL, APIP, DDX19A, ALG12, H2BC12L, CD36, SP140L, OPA1, C12orf43,
STX17, RPL41, CAAP1, PALS2, ZBTB5, PFKFB1, ZWILCH, LHFPL6, VPS72, IL15, GPR173, SRSF3, EIF2S3, CIDEA, ZNF623, EIF5, IRGC, GJB3, MAP3K10, MTSS1, GLOD4, CENPT, COLEC10, RBMY2FP, MTO1,
FBXW10B, MORF4L1, B3GALNT1, FAM224A, PGAP2, PPP2CB, PPP2R3B, SPRYD7, RAD54B, FERRY3, RPL3L, WNT2B, GAS2L1, H2BC9, LILRA6, PRSS53, SPO11, PIK3R2, HSPA8, ARMCX4, DGCR8, CACNA1G, DCAF10, HTN1, COX7C,
EGFL7, DONSON, NDRG4, LPO, WDTC1, STX11, KLHL11, RGS13, ZNF174, RFNG, GLRB, OTUD4, TRIOBP, ST3GAL2, THRA, ANKS1B, SEPTIN8, PIP, PNMA3, PLAA, NDRG2, CTAGE11P, RING1, CDK11A, AVP,
STEEP1, IAPP, CYB561, NDUFA3, ITIH4, SGCA, GNB1, RORB, CTRL, PITPNB, MLNR, EXOSC5, MADD, TRPM2, TRIP11, H6PD, MIP, BAG1, CALM1, HACD3, DHX34, HNRNPDL, FNBP1, NOL8, NKX2-5,
FOXRED2, APOOL, HTR1D, POLR3G, FIRRM, PRX, BICRAL, CDY1, HLA-DRA, PIH1D1, RPS6, DOT1L, SRSF10, HS6ST1, GABBR1, KPTN, SLC13A2, KIAA1661, POPDC2, RPS10, UBE2D3, TRO, UBE2N, CHAF1A, CFAP46,
MISP, SOX30, ATP1B4, POLA1, NSL1, TOGARAM1, PIK3C3, GGA3, MAP3K6, SEPTIN11, BTRC, NECTIN1, KIF24, PCNA, NUSAP1, CELA2A, RBBP9, NPDC1, FAM89B, OR7E47P, ZNF250, POGLUT2, APC2, MTOR, ACHE,
SEMA4A, ZNF771, CDH20, PDS5B, YBX3, IL12B, MBD4, FSTL3, PIK3IP1, LBR, C11orf58, ACSL3, IKZF5, SUV39H1, SEMA3B, PART1, NBN, ANKRD1, BCAP31, SMTN, PIGA, RPL27, CYTL1, SSR4, RAB6B
